Organism: Homo sapiens
Source: Harmonizome dataset Tahoe Therapeutics Tahoe 100M Perturbation Atlas
Set type: drug perturbation
Association: gene-drug perturbation associations by differential expression of gene following drug perturbation
Measurement: gene expression by RNA-seq

Increased expression (100):
- FGFR2 (fibroblast growth factor receptor 2)
- FNDC3B (fibronectin type III domain containing 3B)
- GMDS (GDP-mannose 4,6-dehydratase)
- DSPP (dentin sialophosphoprotein)
- ARHGAP32 (Rho GTPase activating protein 32)
- ATXN1 (ataxin 1)
- LMO7 (LIM domain 7)
- SPTBN1 (spectrin beta, non-erythrocytic 1)
- LPP (LIM domain containing preferred translocation partner in lipoma)
- EXT1 (exostosin glycosyltransferase 1)
- EZR (ezrin)
- MYH9 (myosin heavy chain 9)
- ZFAND3 (zinc finger AN1-type containing 3)
- AGAP1 (ArfGAP with GTPase domain, ankyrin repeat and PH domain 1)
- PTPRK (protein tyrosine phosphatase receptor type K)
- RALGAPA2 (Ral GTPase activating protein catalytic subunit alpha 2)
- ANXA11 (annexin A11)
- PTPRN2 (protein tyrosine phosphatase receptor type N2)
- PRELID2 (PRELI domain containing 2)
- BIRC6 (baculoviral IAP repeat containing 6)
- SAMD12 (sterile alpha motif domain containing 12)
- CTNND1 (catenin delta 1)
- MACF1 (microtubule actin crosslinking factor 1)
- KDM6A (lysine demethylase 6A)
- SEPTIN9 (septin 9)
- ZC3H12B (zinc finger CCCH-type containing 12B)
- BTBD9 (BTB domain containing 9)
- ATF7IP2 (activating transcription factor 7 interacting protein 2)
- GOLGB1 (golgin B1)
- ANKRD10 (ankyrin repeat domain 10)
- EXOC4 (exocyst complex component 4)
- AFDN (afadin, adherens junction formation factor)
- TBL1XR1 (TBL1X/Y related 1)
- CTNNA1 (catenin alpha 1)
- ST14 (ST14 transmembrane serine protease matriptase)
- KDM4C (lysine demethylase 4C)
- CEMIP (cell migration inducing hyaluronidase 1)
- USP9X (ubiquitin specific peptidase 9 X-linked)
- UMAD1 (UBAP1-MVB12-associated (UMA) domain containing 1)
- NEDD4L (NEDD4 like E3 ubiquitin protein ligase)
- TIPARP (TCDD inducible poly(ADP-ribose) polymerase)
- STK24 (serine/threonine kinase 24)
- CAPN8 (calpain 8)
- LHFPL2 (LHFPL tetraspan subfamily member 2)
- TNFRSF10B (TNF receptor superfamily member 10b)
- ASAP2 (ArfGAP with SH3 domain, ankyrin repeat and PH domain 2)
- PPP6R3 (protein phosphatase 6 regulatory subunit 3)
- SPAG9 (sperm associated antigen 9)
- SMAD3 (SMAD family member 3)
- VMP1 (vacuole membrane protein 1)
- MED13L (mediator complex subunit 13L)
- PUM2 (pumilio RNA binding family member 2)
- FNIP1 (folliculin interacting protein 1)
- KDM3A (lysine demethylase 3A)
- SLC7A11 (solute carrier family 7 member 11)
- AHR (aryl hydrocarbon receptor)
- ANKRD11 (ankyrin repeat domain 11)
- MYO6 (myosin VI)
- DSCAM (DS cell adhesion molecule)
- SNX9 (sorting nexin 9)
- CYP3A5 (cytochrome P450 family 3 subfamily A member 5)
- CEMIP2 (cell migration inducing hyaluronidase 2)
- CTBP2 (C-terminal binding protein 2)
- HUWE1 (HECT, UBA and WWE domain containing E3 ubiquitin protein ligase 1)
- KMT2C (lysine methyltransferase 2C)
- TMTC2 (transmembrane O-mannosyltransferase targeting cadherins 2)
- MGAT5 (alpha-1,6-mannosylglycoprotein 6-beta-N-acetylglucosaminyltransferase)
- LRBA (LPS responsive beige-like anchor protein)
- PHF3 (PHD finger protein 3)
- PMM2 (phosphomannomutase 2)
- TRIP12 (thyroid hormone receptor interactor 12)
- ARHGEF12 (Rho guanine nucleotide exchange factor 12)
- OGA (O-GlcNAcase)
- ZNF292 (zinc finger protein 292)
- VCL (vinculin)
- CDK13 (cyclin dependent kinase 13)
- RBM39 (RNA binding motif protein 39)
- RERE (arginine-glutamic acid dipeptide repeats)
- EIF4B (eukaryotic translation initiation factor 4B)
- ARHGAP42 (Rho GTPase activating protein 42)
- EIF4A2 (eukaryotic translation initiation factor 4A2)
- MYOF (myoferlin)
- KIF16B (kinesin family member 16B)
- AVL9 (AVL9 cell migration associated)
- CEP95 (centrosomal protein 95)
- OGT (O-linked N-acetylglucosamine (GlcNAc) transferase)
- MSI2 (musashi RNA binding protein 2)
- TC2N (tandem C2 domains, nuclear)
- FNDC3A (fibronectin type III domain containing 3A)
- YAP1 (Yes1 associated transcriptional regulator)
- SEL1L (SEL1L adaptor subunit of SYVN1 ubiquitin ligase)
- MKLN1 (muskelin 1)
- SHB (SH2 domain containing adaptor protein B)
- RABGEF1 (RAB guanine nucleotide exchange factor 1)
- UBE2H (ubiquitin conjugating enzyme E2 H)
- DNAJB6 (DnaJ heat shock protein family (Hsp40) member B6)
- CADPS2 (calcium dependent secretion activator 2)
- CDK19 (cyclin dependent kinase 19)
- PARP4 (poly(ADP-ribose) polymerase family member 4)
- FGD4 (FYVE, RhoGEF and PH domain containing 4)

Decreased expression (100):
- TMSB10 (thymosin beta 10)
- GAPDH (glyceraldehyde-3-phosphate dehydrogenase)
- HSP90B1 (heat shock protein 90 beta family member 1)
- PTMA (prothymosin alpha)
- CEACAM5 (CEA cell adhesion molecule 5)
- FTL (ferritin light chain)
- HSP90AA1 (heat shock protein 90 alpha family class A member 1)
- S100A6 (S100 calcium binding protein A6)
- RPL35A (ribosomal protein L35a)
- RPS6 (ribosomal protein S6)
- EIF1 (eukaryotic translation initiation factor 1)
- RPS19 (ribosomal protein S19)
- TPT1 (tumor protein, translationally-controlled 1)
- RPL23 (ribosomal protein L23)
- B2M (beta-2-microglobulin)
- S100A10 (S100 calcium binding protein A10)
- PDIA3 (protein disulfide isomerase family A member 3)
- RPS3 (ribosomal protein S3)
- P4HB (prolyl 4-hydroxylase subunit beta)
- IFI27 (interferon alpha inducible protein 27)
- PPDPF (pancreatic progenitor cell differentiation and proliferation factor)
- AGR2 (anterior gradient 2, protein disulphide isomerase family member)
- LOC112694756 (uncharaterized LOC112694756)
- POTEF (POTE ankyrin domain family member F)
- RPLP1 (ribosomal protein lateral stalk subunit P1)
- RPS8 (ribosomal protein S8)
- CEACAM6 (CEA cell adhesion molecule 6)
- RPS21 (ribosomal protein S21)
- CALR (calreticulin)
- S100P (S100 calcium binding protein P)
- S100A11 (S100 calcium binding protein A11)
- S100A9 (S100 calcium binding protein A9)
- PKM (pyruvate kinase M1/2)
- KRT18 (keratin 18)
- HLA-A (major histocompatibility complex, class I, A)
- RPL12 (ribosomal protein L12)
- AGR3 (anterior gradient 3, protein disulphide isomerase family member)
- CLDN7 (claudin 7)
- PABPC1 (poly(A) binding protein cytoplasmic 1)
- RPL19 (ribosomal protein L19)
- AREG (amphiregulin)
- RPL18 (ribosomal protein L18)
- PFN1 (profilin 1)
- RPS25 (ribosomal protein S25)
- HMGA1 (high mobility group AT-hook 1)
- GSTP1 (glutathione S-transferase pi 1)
- ATF5 (activating transcription factor 5)
- LCN2 (lipocalin 2)
- TMC5 (transmembrane channel like 5)
- RPS16 (ribosomal protein S16)
- RPL8 (ribosomal protein L8)
- RPL28 (ribosomal protein L28)
- PDIA6 (protein disulfide isomerase family A member 6)
- ACTG1 (actin gamma 1)
- EMP1 (epithelial membrane protein 1)
- RPL26 (ribosomal protein L26)
- RPL34 (ribosomal protein L34)
- IFITM3 (interferon induced transmembrane protein 3)
- RPL35 (ribosomal protein L35)
- IFI6 (interferon alpha inducible protein 6)
- NDRG1 (N-myc downstream regulated 1)
- ENO1 (enolase 1)
- FTH1 (ferritin heavy chain 1)
- CBX3 (chromobox 3)
- GNAS (GNAS complex locus)
- EIF2S2 (eukaryotic translation initiation factor 2 subunit beta)
- PDIA4 (protein disulfide isomerase family A member 4)
- SERF2 (small EDRK-rich factor 2)
- H1-0 (H1.0 linker histone)
- YWHAB (tyrosine 3-monooxygenase/tryptophan 5-monooxygenase activation protein beta)
- EPCAM (epithelial cell adhesion molecule)
- NUCKS1 (nuclear casein kinase and cyclin dependent kinase substrate 1)
- TOP2A (DNA topoisomerase II alpha)
- RPL9 (ribosomal protein L9)
- RPL11 (ribosomal protein L11)
- PGK1 (phosphoglycerate kinase 1)
- PSMA7 (proteasome 20S subunit alpha 7)
- LMNA (lamin A/C)
- RPS24 (ribosomal protein S24)
- RPS12 (ribosomal protein S12)
- HLA-B (major histocompatibility complex, class I, B)
- MYL12B (myosin light chain 12B)
- KRT7 (keratin 7)
- RPS17 (ribosomal protein S17)
- KRT19 (keratin 19)
- SEC61G (SEC61 translocon subunit gamma)
- ANXA1 (annexin A1)
- RPS11 (ribosomal protein S11)
- CHCHD2 (coiled-coil-helix-coiled-coil-helix domain containing 2)
- DEK (DEK proto-oncogene)
- RPLP2 (ribosomal protein lateral stalk subunit P2)
- RPS14 (ribosomal protein S14)
- RPL32 (ribosomal protein L32)
- SCD (stearoyl-CoA desaturase)
- RPS27 (ribosomal protein S27)
- RBCK1 (RANBP2-type and C3HC4-type zinc finger containing 1)
- ATP5F1E (ATP synthase F1 subunit epsilon)
- MUC1 (mucin 1, cell surface associated)
- TFF2 (trefoil factor 2)
- RPL7A (ribosomal protein L7a)

Gene set: crizotinib_KATO III
crizotinib perturbation in KATO III cell line (Tahoe Therapeutics)
